VTA1
Homo sapiens, CM4AI KOLF21J CRISPRi Gene Perturbation Atlas, Harmonizome

Up-regulated genes (329):
ABHD1, ABI3, ACP3, ACP4, ADAM29, AGPS, AHSG, AKR1D1, AKR7A3, ANGPTL8, AOC2, APLN, APOBEC3H, ARHGAP11A, ARHGEF15, ARHGEF38, ARID4B, ART4, ASPG, ATOH7, ATP5PD, BCKDK, BCL7A, BLOC1S3, BLOC1S4,
BMP5, C14orf132, C17orf114, C17orf58, C1orf159, C3orf22, CATSPERZ, CCDC154, CCDC158, CCN5, CD46, CD52, CD6, CFAP126, CFAP45, CHCT1, CHST5, CHTF8, CIMAP1B, CIROZ, CLDN1, CLNK, CLPTM1, CNGB1, CNGB3,
CNRIP1, CNTN5, CNTN6, COPB2, CPB1, CPB2, CPLX1, CPSF4L, CRYZL1, CSAG3, CTSS, CXCR6, CYP26A1, CYSRT1, DAO, DDIT3, DDX54, DNAH10, DNAH8, DNAJC28, DOLPP1, DPPA3, DSTN, DUSP29, EFCC1,
EIF3I, EMX2, ENDOD1, EPOP, EPPIN, ERBB3, ERMN, ESRRA, ETV3L, FAM151A, FAM161B, FAM221B, FAM240A, FAU, FBXO30, FBXO47, FCMR, FIBIN, FLNC, FMR1NB, FPR1, FZD4, FZD8, GABRA1, GAD1,
GALNT11, GALNT15, GALP, GCC2, GHITM, GPR12, GPR34, GPR37L1, GPR83, GRAPL, H2BC17, H2BC7, H3-7, H3C4, H4C12, HBZ, HEXB, HEY1, HLA-DPA1, HPX, HS3ST6, HTR1E, IFT54, IKBIP, IL12RB1,
IL15RA, IL19, IMPG2, INHBA, INSL6, INSYN1, INTS8, IRF2BP2, IRGM, JCAD, KCNA2, KCND3, KCNJ5, KCNK3, KCNT1, KLHL6, KLRG1, KNG1, KRT86, KRTAP5-2, LBP, LCN15, LHFPL7, LIF, LRRIQ4,
LRRK2, LSM3, LTB, LUZP4, MAGIX, MAJIN, MAPK1IP1L, MBP, MCHR1, MEI1, MEOX2, MGAT2, MGST3, MILR1, MINDY4B, MRLN, MROH8, MS4A4A, MYBPC1, MYBPHL, MYEOV, NABP2, NACAD, NAT2, NCKAP1L,
NCMAP, NDUFS4, NEUROD4, NFE2, NFILZ, NHSL3, NKX3-1, NLRP1, NLRP2, NOP16, NR0B1, NTAN1, NUDT2, NUTM1, NUTM2B, OCLN, OCM, OOSP1, OR1B1, OR2A7, OR51A4, OR56A4, OVCH2, OVOL3, P2RX1,
PCBD1, PCDHA3, PCDHA4, PCDHB1, PCDHGA11, PCDHGB1, PDGFC, PDZK1, PEAR1, PFKFB3, PFN1, PGAM2, PHOX2A, PITX3, PLEK2, PLSCR1, PMP22, PNMA8B, PRB3, PRRT1, PRSS41, PTCHD4, PTP4A1, PTPN22, RAB36,
RASGRF1, RASIP1, RBAK, RGPD3, RNF111, RNF125, RNF152, ROM1, RPL7, RPS19, RRH, RSPH10B, RSPH14, RSPH4A, RTBDN, RTL5, S100P, S100Z, SCIN, SELE, SERF1B, SERINC4, SERPINE1, SERTM2, SGK2,
SHC2, SHC4, SHISA7, SIM2, SLC11A1, SLC12A5, SLC22A16, SLC22A2, SLC25A45, SLC25A52, SLC26A9, SLC31A2, SLC35F1, SLC45A1, SLC5A7, SLC9A2, SMG7, SMIM36, SMPX, SMTNL1, SNAPC1, SOX18, SP140L, SP3, SPATA4,
SPCS1, SPMIP1, SPMIP3, SPON2, STRC, SULT1C4, SYCP3, SYF2, SYNC, TAS2R19, TAT, TAX1BP3, TBCD, TBKBP1, TEDC2, TEX101, TEX29, TIMD4, TIMELESS, TLK1, TMEM106C, TMEM229A, TMEM79, TMPRSS6, TP53TG5,
TPPP, TRAPPC2, TRAPPC2B, TRIM56, TRPV4, TRPV5, TSPAN1, TSPAN16, TSPAN17, TTC5, TUBB8, UBAP1L, UBE2QL1, UBQLNL, UMOD, UNC45B, UPK1A, USP50, USP53, VEGFD, WDFY4, WFDC2, WFDC6, WNT7B, YY2,
ZBTB47, ZNF177, ZNF407, ZNF615
